(S)-Crizotinib_SW 1088
Homo sapiens, Harmonizome dataset Tahoe Therapeutics Tahoe 100M Perturbation Atlas

(S)-Crizotinib perturbation in SW 1088 cell line (Tahoe Therapeutics)

Set type: drug perturbation
Association: gene-drug perturbation associations by differential expression of gene following drug perturbation
Measurement: gene expression by RNA-seq

Increased expression (100):
- NAMPT (nicotinamide phosphoribosyltransferase)
- SCD (stearoyl-CoA desaturase)
- ARRDC3 (arrestin domain containing 3)
- SERPINE1 (serpin family E member 1)
- RTN4 (reticulon 4)
- HIF1A (hypoxia inducible factor 1 subunit alpha)
- DLG1 (discs large MAGUK scaffold protein 1)
- HIVEP2 (HIVEP zinc finger 2)
- ESYT2 (extended synaptotagmin 2)
- FAT1 (FAT atypical cadherin 1)
- TXNRD1 (thioredoxin reductase 1)
- CCDC14 (coiled-coil domain containing 14)
- CARD16 (caspase recruitment domain family member 16)
- MEF2A (myocyte enhancer factor 2A)
- FNDC3A (fibronectin type III domain containing 3A)
- TNKS (tankyrase)
- FNDC3B (fibronectin type III domain containing 3B)
- SOD2 (superoxide dismutase 2)
- WAC (WW domain containing adaptor with coiled-coil)
- MATR3 (matrin 3)
- HSP90AB1 (heat shock protein 90 alpha family class B member 1)
- YWHAZ (tyrosine 3-monooxygenase/tryptophan 5-monooxygenase activation protein zeta)
- CSDE1 (cold shock domain containing E1)
- AHR (aryl hydrocarbon receptor)
- NRG1 (neuregulin 1)
- PDPK1 (3-phosphoinositide dependent protein kinase 1)
- LUZP1 (leucine zipper protein 1)
- YWHAQ (tyrosine 3-monooxygenase/tryptophan 5-monooxygenase activation protein theta)
- NFAT5 (nuclear factor of activated T cells 5)
- ZC3HAV1 (zinc finger CCCH-type containing, antiviral 1)
- FEM1C (fem-1 homolog C)
- GPRC5A (G protein-coupled receptor class C group 5 member A)
- RBPJ (recombination signal binding protein for immunoglobulin kappa J region)
- ATP2B1 (ATPase plasma membrane Ca2+ transporting 1)
- USP24 (ubiquitin specific peptidase 24)
- ERBB4 (erb-b2 receptor tyrosine kinase 4)
- OSBPL3 (oxysterol binding protein like 3)
- SPARC (secreted protein acidic and cysteine rich)
- FBXL17 (F-box and leucine rich repeat protein 17)
- BTN3A3 (butyrophilin subfamily 3 member A3)
- CYLD (CYLD lysine 63 deubiquitinase)
- HNRNPM (heterogeneous nuclear ribonucleoprotein M)
- VAPA (VAMP associated protein A)
- CHD4 (chromodomain helicase DNA binding protein 4)
- RPL23 (ribosomal protein L23)
- RPS6 (ribosomal protein S6)
- EIF5AL1 (eukaryotic translation initiation factor 5A like 1)
- CD44 (CD44 molecule (IN blood group))
- DDX1 (DEAD-box helicase 1)
- MAP4K4 (mitogen-activated protein kinase kinase kinase kinase 4)
- C1D (C1D nuclear receptor corepressor)
- KPNB1 (karyopherin subunit beta 1)
- PHLDA1 (pleckstrin homology like domain family A member 1)
- LUC7L3 (LUC7 like 3 pre-mRNA splicing factor)
- ASPH (aspartate beta-hydroxylase)
- SYT1 (synaptotagmin 1)
- CCNL1 (cyclin L1)
- SLC2A3 (solute carrier family 2 member 3)
- ARHGEF12 (Rho guanine nucleotide exchange factor 12)
- PPP2R2A (protein phosphatase 2 regulatory subunit Balpha)
- HDAC9 (histone deacetylase 9)
- NALF1 (NALCN channel auxiliary factor 1)
- ATP13A3 (ATPase 13A3)
- DENND5A (DENN domain containing 5A)
- HNRNPA1 (heterogeneous nuclear ribonucleoprotein A1)
- DIP2C (DIP2 acetate--CoA ligase C (putative))
- YBX3 (Y-box binding protein 3)
- SRSF11 (serine and arginine rich splicing factor 11)
- USP3 (ubiquitin specific peptidase 3)
- TENM2 (teneurin transmembrane protein 2)
- UGCG (UDP-glucose ceramide glucosyltransferase)
- PDE7A (phosphodiesterase 7A)
- DPY19L1 (dpy-19 like C-mannosyltransferase 1)
- DDX42 (DEAD-box helicase 42)
- USP37 (ubiquitin specific peptidase 37)
- DCBLD2 (discoidin, CUB and LCCL domain containing 2)
- IL1R1 (interleukin 1 receptor type 1)
- ZMYM2 (zinc finger MYM-type containing 2)
- CCDC6 (coiled-coil domain containing 6)
- TMEM167A (transmembrane protein 167A)
- NBEA (neurobeachin)
- FADS2 (fatty acid desaturase 2)
- TTBK2 (tau tubulin kinase 2)
- CLASP1 (cytoplasmic linker associated protein 1)
- TNIP1 (TNFAIP3 interacting protein 1)
- TCEA1 (transcription elongation factor A1)
- PHIP (PHIP subunit of CUL4-Ring ligase complex)
- JAG1 (jagged canonical Notch ligand 1)
- AZIN1 (antizyme inhibitor 1)
- GPHN (gephyrin)
- BCLAF1 (BCL2 associated transcription factor 1)
- PTPRJ (protein tyrosine phosphatase receptor type J)
- SP140L (SP140 like nuclear body protein)
- PRRC2C (proline rich coiled-coil 2C)
- CTSA (cathepsin A)
- CCBE1 (collagen and calcium binding EGF domains 1)
- FKBP9 (FKBP prolyl isomerase 9)
- AFDN (afadin, adherens junction formation factor)
- LEPROT (leptin receptor overlapping transcript)
- GPC6 (glypican 6)

Decreased expression (100):
IGFBP3, TGFBI, HSPA5, HSP90B1, FN1, VIM, HLA-B, TMSB10, TIMP3, GAPDH, SERPINE2, TMEM158, STC1, CDH13, AHNAK, ERRFI1, COL6A3, COL6A1, HMGA2, CANX, RAB1A, MT2A, VCL, SDC4, F3,
ZSWIM6, CALU, COL6A2, LOX, SEC31A, PRSS23, EGFR, LRRFIP1, HLA-C, CXCL8, RABGEF1, ENO1, P4HA2, PDIA4, CALR, COL5A1, B2M, ACTG1, LIMS1, AKAP12, AP3B1, KCNMA1, COL1A1, P4HB, CALD1,
HIP1, BRIP1, ERO1A, KMT2C, TPM4, CTNND1, P4HA1, GFPT1, SEMA5A, PDIA6, EXOC4, INTS6, HM13, SEC24D, DNAH11, TTC3, TNS3, NRXN3, KAZN, KDELR2, MAP1B, PTGES2, GNB1, MON2, HOOK2,
MYH9, NAV1, ERC2, SPDYA, NDRG1, PGK1, ARPC2, ITGA2, PSD3, HDLBP, GOLGA4, RAD51B, EXT1, MYO10, GPR173, GLIS3, UBC, DPYD, ANKIB1, KANSL1, GBE1, ALK, LOXL2, ARL6IP1, PDIA5
